Gene set: Ndel1 KO mouse GSE35366 sample 1640
Species: Mus musculus
Database: Enrichr library Gene Perturbations from GEO
Study: GSE35366
Set type: genes differentially expressed after knockdown, knockout, mutation or overexpression of the named gene
Resource: http://www.ncbi.nlm.nih.gov/geo/

Up-regulated or higher (262):
Fam107a, Cox6a2, Cdh7, Cirbp, Ltk, 6430706D22Rik, Tmc8, Tial1, C230011H18Rik, Cntn4, Gpr101, Kantr, Crh, Smim3, Tmem121, Smc2os, Sox8, Myef2, Zfp1006, Celf3, Zfp994, Paip1, AY512938, Shisa4, Sowahb,
E2f6, Dctn5, LOC100505027, Tceanc2, 3110080E11Rik, Lmo3, Dctd, Mir100hg, Gm7536, 1700110K17Rik, Synpr, 5830474E16Rik, 5330423I11Rik, Spink8, Trmt9b, Rps4l, Adra1a, Tex15, Gm15663, C76872, Hps1, Ptgs2, Rgs13, Zfp74, Rsl1,
A130004G11Rik, Atg4a, Zfp874a, Dctn6, AA409016, Pex5l, Chic2, Galt, Ndufs5, Mir124-2hg, Stk25, Cfap96, G530011O06Rik, Rps6, Znrf4, 6430500C12Rik, Mal2, D5Ertd255e, Cldn25, Lypd6b, Vmn2r29, Oip5os1, Haus2, Gsto1, Phgdh,
5031426D15Rik, Eva1a, FUT10, Syt17, Flnb, Capn3, Snhg6, Agpat1, 9330199C07Rik, Lim2, Setd3, Gm14288, Ccnb1ip1, Rpl17, Haus8, A930035E12RIK, Dok5, B3galt1, 3930402G23Rik, Abcb10, Bbs9, Prdx2, Slx1b, Zfp65, Klhl40,
Snapc1, Pnma2, Arhgef4, Ptprg, D15Wsu126e, Syt16, C1qtnf12, Yipf4, Sgms1os1, Adtrp, Mir22hg, Arv1, 8430408J09Rik, Prcc, Tnnc1, Atg4c, Hk2, 4930535I16Rik, Psmd6, Mboat2, Fcrl2, 2310058N22Rik, Cfap20dc, D5Buc30e, Vpreb3,
Mir1931, Minar2, C230006B20, Zfp420, Plekhf1, Saraf, 5830411K21RIK, Gpihbp1, Dock4, B230311B06Rik, Ppp1r14c, Nkiras1, Pnldc1, Kcnq5, A830029E22Rik, Arsk, C330006P03Rik, Gm3579, 1600012P17Rik, C030034I22Rik, Pde4d, C920006O11Rik, 9130022E09, Snhg3, Clec3b,
Jmjd7, Erdr1x, Prune2, LOC552902, Kcnt2, Zfp367, BB211804, Med8, Tmsb15l, Exosc9, 1500015A07Rik, 2900022M07Rik, B3galt6, 2900005I04Rik, Lsm8, 4930447C04Rik, Gm19531, B930093H17Rik, Zfp429, Lce3a, Crocc, Nat8f5, Zfp940, AI605517, 8030445P17Rik,
Ppip5k1, Cd200, Alkbh6, Eif2s1, A630057N01Rik, Rorb, Srd5a1, 9430065F17Rik, C80143, Hnrnph2, Myo7a, Gm19544, 4632404H12Rik, Picalm, Tia1, Lsp1, Catspere2, 6330417A16Rik, BC017158, Lypd1, Scnm1, Trank1, Rnf41, AU022229, 6430597G12RIK,
Cthrc1, 0710007G10Rik, Cfap69, Tle1, Lyplal1, Ang, Snrnp200, Chdh, Slc24a4, Slc35a5, Dubr, E030016H06Rik, Gm6756, Prss1, Zfp781b, 4930481B07Rik, C80998, 9330154F10Rik, Ugt2b38, Zfp536, Pcdhb3, Zfp386, Npas2, B3galt2, Ccdc32,
C030023E24Rik, Ovol2, Usp9y, 5830407P18Rik, Ift20, A330076H08Rik, A730073F16RIK, Akirin1, Camk1g, Mtmr7, Zfp696, Tmem232, Arg2, Coq7, Rps9, A930023M06Rik, Grhl1, Jak3, Klhl7, Fn3krp, 2900064B16Rik, Slf1, 2900072G11Rik, 6330415B21Rik, Cdhr1,
Dpp10, Micu3, Btla, Ivd, 2900012M01Rik, Rmst, A830010M09Rik, Mt2, D030029J20Rik, Rab3b, Edn1, E130002L11Rik

Down-regulated or lower (338):
1500035N22Rik, 1700001K19Rik, 1700023H06Rik, 2010315B03Rik, 2310014F06Rik, 2310022B05Rik, 3110045C21Rik, 4833420G17Rik, 4833441D16Rik, 4932441J04Rik, 6330418B08Rik, 9330109K16Rik, 9430025N12Rik, Abcc9, Abhd1, Abhd8, Adamts4, Adamts1, Adat2, Adgra2, Adm, AI506816, Alad, Aldh1a2, Amacr,
Ankrd37, Ankrd9, Anxa1, Aox4, Aplnr, Atp10d, Atp13a5, Atp23, Atp2b3, B230214O09Rik, BC023969, BC048546, BC094435, BC100530, Bcat2, Bgn, Bloc1s6, Blvrb, Bmp4, Bmp6, Bpnt1, Brip1os, Btg2, C79468, Ca8,
Cad, Calml4, Card19, Ccl21a, Ccl27b, Ccn1, Ccr5, Cdc42ep1, Cdc42ep4, Cdh1, Cdk20, Cdk5rap1, Cfap54, Cfh, Cic, Cldn5, Clic6, Clip2, Cnn2, Cnnm1, Col1a2, Col3a1, Col9a2, Copa, Cptp,
Crabp1, Crabp2, Creld2, Cwc22, Cxcr4, D1Ertd448e, D230040J21Rik, D5Wsu152e, Depdc7, Dhcr7, Dhx16, Drc1, Drd2, Dusp1, Ecrg4, Egfl8, Ehd4, Emcn, Enpp6, Nbl1, Epha3, Ermn, Esyt2, Eva1b, Exd1,
F13a1, Fa2h, Fam163a, Fam181b, Fam227b, Fgfbp1, Fmnl3, Fmod, Folh1, Folr1, Foxc1, Fv1, Fxyd1, Gadd45g, Garem2, Gas5, Gdpd3, Gfap, Gimap1, Gins4, Gjb2, Gkn3, Gm2192, Gm21953, Gm2897,
Gm3373, Gm3716, Gm3892, Gm3893, Gnb1, Golm2, Gpatch11, Gpr165, Gpr34, Gprc5b, Grin2c, Gstk1, Gsr, H2-M10.1, H2bc18, H3c14, H3c15, H3c2, Hacd4, Hddc3, Hdhd3, Hmg20b, Hspa12b, Icam2, Ido1,
Ier2, Ier5l, Ift172, Igf2, Islr, Isyna1, Jun, Kank2, Kcna6, Kcnj13, Kctd12b, Klf2, Krt12, Kti12, Lamb2, Lamc3, Lars2, Lig4, LOC100503186, LOC100504226, LOC100504952, LOC100505278, Lpar1, Lpcat2, Lpl,
Lrrc20, Lyz2, Lztfl1, Mal, Mamdc2, Map1a, Matn4, Mdfic, Mgat4c, Mical1, Mmp11, Mndal, Mnmip1, Mog, Mogs, Mrc1, Mthfsl, Mtmr10, Mtrr, Mtus1, Myl1, Myl9, Nek3, Nkx2-2, Arc,
Nop14, Npas4, Nr2e1, Nr4a1, Nrxn2, Ntn1, Ntsr2, Nuf2, Nup42, Ocel1, Ogn, Olfml1, Olig1, Olig2, Omd, Id3, Oxct2a, P2ry12, Parvb, Pbx3, Pbxip1, Pcdh1, Pcdhb9, Pcsk1n, Pdgfrl,
Pdk4, Pdlim2, Pelo, Penk, Pex19, Pgm1, Pisd, Pla2g4e, Plekhh1, Plin3, Plk1, Pltp, Pnp, Pnp2, Poc1a, Pou3f4, Ppp1r14a, Ppp1r1b, Ppp2r3d, Prnd, Cap1, Pstpip2, Ptgds, Ptgr1, Pthlh,
Pmp22, Rab29, Rarb, Rbm45, Rcn3, Rgma, Rgs5, Rhog, Rhoj, Ring1, Rlbp1, Rnf152, Rras, Rrp12, Rxrg, S100a8, S100a9, S1pr5, Samd14, Scn4b, Sec23ip, Sema3g, Serpina3n, Serpinf1, Serping1,
Serpinh1, Setmar, Shank3, Shoc2, Slc13a4, Slc16a3, Slc22a3, Slc22a8, Slc40a1, Slc47a1, Smg1, Snhg26, Sostdc1, Sox2, Spata31d1d, Spata31f1b, Spink10, Spire2, Spry1, Ssbp4, Stard13, Stat2, Stk35, Syndig1l, Tax1bp3,
Tbc1d16, Tfrc, Thbd, Tie1, Timmdc1, Tlcd3a, Tm7sf2, Tmem144, Tmem267, Tmem278, Tmem51, Tmem80, Tmem87a, Trf, Trim13, Trp53i11, Ttr, Tusc1, Ube2c, Ube2t, Upf1, Usp21, Vtn, Vwf, Wfdc2,
Wfs1, Xlr4c, Rad51, Zfp119a, Zfp354b, Zfp36l1, Zfp423, Zfp458, Zfp759, Zfp949, Zfp979, Znfx1, Zscan29
